PCGF2 KD HUMAN GSE7578 CREEDSID GENE 130 DOWN
Homo sapiens, ChEA3 benchmark signatures

Content: genes that go down after a single transcription factor is knocked out, knocked down or overexpressed (GEO study)

Genes (312):
ACADM, ACTG1, ACTR10, ANXA2, ANXA2P2, ANXA6, ARG2, ARMCX1, ARMCX2, ARPC1B, ARPC3, ASS1, ATP5F1A, ATP5F1B, ATP5F1C, ATP5F1E, ATP5MC2, ATP5MC3, ATP5MG, ATP5PB, ATP5PD, ATP5PF, ATP5PO, ATP6V0D1, ATRAID,
BANF1, BCAS2, BEX1, BEX2, BEX3, BST2, BTBD1, BZW1, BZW2, CAPNS1, CAPZA1, CCT6A, CD24, CD63, CD9, CDC26, CFAP20, CFL2, CHCHD2, CHMP2A, CHRNA9, CLIC1, CNN3, COL3A1, COMMD8,
COPS5, COX5B, COX6B1, COX6C, COX7B, COX7C, COX8A, COXFA4, CT47A7, DAZ3, DAZAP2, DBI, DEK, DLGAP5, DNAJA1, DPM1, DPYSL3, DSP, DTX3L, DUSP6, DYNC1I2, DYNLL1, EEF1B2, EEF2, EGR1,
EID1, EIF2A, EIF3CL, EIF3D, EIF3E, EIF3G, EIF3H, EIF3K, EIF3L, EIF4A3, EIF4B, FAU, FYTTD1, GABARAP, GABARAPL2, GAGE12C, GAGE2D, GAGE5, GAGE8, GAS1, GDI2, GNAS, GNG10, GPX3, GPX4,
GSKIP, GTF2IP1, H2AC19, H2AC6, H2BC5, H3P6, HADHB, HMGN1, HMGN4, HNRNPA1, HSP90AB1, HSPA1A, HSPA1B, ID1, ID2, ID3, IER2, IER3, IFI16, IFI27, IFITM1, IFITM2, IFITM3, IGFBP5, IRF2BPL,
IRF9, ISG15, KARS1, KPNA2, KRT10, KRT18, LAMB1, LAMTOR5, LAP3, LTA4H, LY6E, MAGEA12, MAGEA3, MAGEA6, MAGED1, MARCKSL1, MDH1, MGP, MOAP1, MORF4, MPLKIP, MRFAP1, MRFAP1L1, MXRA5, NACA,
NACA4P, NAMPT, NCOA4, NCOA7, NDN, NDUFA1, NDUFA13, NDUFAB1, NDUFB1, NDUFB5, NDUFS2, NDUFS3, NEAT1, NEDD8, NIPSNAP2, NNMT, NONO, NORAD, NSA2, NUAK1, OST4, OXA1L, PAIP2, PAM, PARK7,
PCBP1, PCSK1, PDCD10, PENK, PET100, PFDN5, PGM1, PHB2, PLS3, PNMA1, PPA1, PPP1CC, PRDX5, PRKAR1A, PRPF8, PSMA4, PSMB3, PSMC1, PSMC5, PSMC6, PSMG2, PTN, PTP4A2, RAB10, RAD21,
RAP1B, RARS1, RGS2, RNF11, RNF20, RPL10A, RPL11, RPL12, RPL13, RPL13A, RPL13AP6, RPL14, RPL15, RPL17, RPL18AP3, RPL19, RPL21, RPL22L1, RPL23, RPL24, RPL26, RPL28, RPL29, RPL3, RPL30,
RPL31, RPL34, RPL35A, RPL36, RPL36A, RPL36AL, RPL4, RPL7A, RPL8, RPLP0P6, RPLP2, RPS13, RPS14P3, RPS16, RPS19, RPS2, RPS25, RPS26, RPS29, RPS3, RPS3A, RPS4X, RPS6, RPS8, RPS9,
RSL24D1, SCP2, SF3B1, SF3B5, SHISA3, SLC25A21, SLC25A46, SLC25A5, SLC25A6, SMAP1, SMIM26, SMNDC1, SNHG6, SNRPD3, SNURF, SNX7, SPANXA1, SPANXA2, SPANXC, SRP14, SRP9, SRSF1, SRSF2, SSR2, ST13,
SUB1, SULF1, SUPT16H, TAF7, TAX1BP1, TBL1XR1, TCEAL4, TENT5A, TIMP1, TMA7, TMEM126A, TMEM14A, TMEM258, TMOD1, TMSB4X, TOMM20, TOMM6, TOMM7, TRIB2, TRMT112, TUBA1A, TXN, UAP1, UBA2, UBA52,
UBB, UBE2L6, UQCR10, UQCRB, UQCRFS1, UQCRH, UQCRQ, VBP1, XRCC5, YPEL5, ZFAS1, ZNG1A
